Organism: Homo sapiens
Source: Harmonizome dataset NIBR DRUG-seq U2OS MoA Box Gene Expression Profiles
Set type: drug perturbation
Association: gene-drug perturbation associations by differential expression of gene following drug perturbation
Measurement: gene expression by RNA-seq

Increased expression (8):
PSMB3 FAU MYL12B MZT2A S100A9 NDUFB11 GSTP1 NDUFB6

Decreased expression (1):
GNS

Gene set: BD-69-YD09_0.01uM
Dose=0.01uM, FK-1706, Neurotrophic Agents targeting FKBP1A, FKBP4 (Novartis, 9811140)
Link: https://pubchem.ncbi.nlm.nih.gov/compound/9811140
